# Niclosamide (olamine)_Panc 03.27

Organism: Homo sapiens
Source: Harmonizome dataset Tahoe Therapeutics Tahoe 100M Perturbation Atlas
Set type: drug perturbation
Association: gene-drug perturbation associations by differential expression of gene following drug perturbation
Measurement: gene expression by RNA-seq

Niclosamide (olamine) perturbation in Panc 03.27 cell line (Tahoe Therapeutics)

Increased expression (100):
GPRC5A, LAMB3, HSP90B1, EZR, NDRG1, MYO6, AHNAK, HSP90AB1, CANX, TSC22D2, KRT18, NAV2, ANLN, DSCAM, OGA, TRIO, ARHGAP29, MACF1, RUNX1, ANXA2, GOLGA4, MBNL2, KDM3A, KRT17, TOP2A,
P4HA1, SMC4, ARHGEF28, HSPA5, CLIP4, ERRFI1, CALR, FAM3C, DLG1, MYH9, XPO1, RIOK3, NRIP1, EEF2, DDIT4, PABPC1, MKI67, MINDY2, JMJD1C, EMP1, FUT8, OSBPL3, ASAP1, RLF, TMF1,
ECT2, MYOF, FGD4, POLR2A, RBM39, SPAG9, EIF4A2, UBA6, PHF3, NPM1, BHLHE40, APLP2, COPB1, UBR5, CENPF, PTPN14, SLTM, LOC112694756, AKT3, CKAP5, ATP11B, ASAP2, DYNC1H1, FNDC3B, PLEC,
SUCO, TOP1, KMT2E, ARRDC3, TAF1D, RTN4, SPTBN1, NEDD4L, TFDP2, ABL2, RB1CC1, SLC2A1, NAMPT, FLNB, HMGB2, MIS18BP1, TNFRSF10D, DIAPH3, SRP54, CALU, SMAD3, FXR1, ITGB4, GFPT1, PGK1

Decreased expression (100):
TPT1, PARP14, RPL35A, MUC4, ACTG1, IFI27, LAMA4, TMSB10, RNF213, HSP90AA1, RPL23, PLSCR1, MX2, FN1, POTEF, F3, GAPDH, RPS6, TNFSF10, LMO7, LY6E, B2M, HLA-B, FTL, MX1,
STAT1, RPS19, SOX4, MUC16, IFIT3, HMGA1, RPS21, RIGI, OSMR, MYO1E, ZBTB20, RPS13, ETV6, EIF2AK2, RPL34, SYT14, RPS8, EPSTI1, RPL31, IFI44L, VCL, IGFBP3, IFI44, RPL37A, ZSWIM6,
RSAD2, MT2A, IFI6, SH3KBP1, B4GALT5, KRT7, RPS14, IFITM1, RPS23, CD44, SP100, SLC12A2, SERPINB1, WFDC2, C3, IFIH1, RPLP1, TJP1, KRT19, RPS24, PLAT, RPL9, INTS6, C6orf132, SVIL,
YWHAB, SLCO3A1, IFI16, PARP9, INPP4B, EGR1, RPL28, KLF5, RPL37, RPS17, IFITM3, CASK, SACK1A, TMSB4X, ADAMTS9, EFNA5, MAML2, ZC3HAV1, LOC102724023, RPS25, RPL32, S100A9, DDX60, TAPBP, SGMS2
